# NR4A2 knockdown 96h HCC515

Organism: Homo sapiens
Source: Enrichr library L1000 Kinase and GPCR Perturbations
Set type: genes differentially expressed after knockdown, knockout, mutation or overexpression of the named gene
Resource: https://clue.io/

Up-regulated or higher (300):
ERCC5, GABPA, GLRA3, LYPD3, OR2J2, RASIP1, PSG11, RAP2B, OGFOD1, ANXA13, OVOL2, SUPT6H, MAMLD1, PBXIP1, CWC25, PGAP4, FRMD8, SCRN3, CACTIN, PGC, CYLC1, HLCS, NOP16, NR2F6, THG1L,
SPATA6, POU1F1, H2AC17, KIF24, SLC39A9, SRC, PDCD5, GSTCD, POU3F4, BBS7, KRT35, SYNJ1, MORC1, ZNF197, MRTFA, OLAH, TRMU, HSPB1, TRGV5, ERG, GFM1, BPESC1, OGN, CDKL3, GSTT1,
PCDHGC3, SERPINI2, CSN2, EPB41L4A, MRNIP, STAMBPL1, TAF1, SPAG6, OR3A3, MAPK4, H4C4, RSPH6A, HNRNPA3P1, ZNF132, SNRNP70, CTNS, RHBG, PVRIG, DSTYK, ACTR5, SNX29P2, DZIP1, MAGEL2, CSPP1, TRPM6,
LINC00837, OGFOD2, OSBPL7, HDAC6, MAGEC2, SOS2, IGBP1, AVPR1B, ANKRD1, DNAAF2, RERE, KIDINS220, TIGD6, QPCTL, KIR2DL5A, OGG1, OR7A10, RADX, LOC100130741, CCDC144A, MCF2L2, GUCY1A2, EPCIP, DEF6, CDY1,
CEP57, PADI4, B3GNT4, MAP1LC3C, ZYX, ATP8B3, TFCP2L1, OR7E24, FBXO4, CARD8, APBA1, SPARCL1, SIRT6, ZSCAN16, BCKDHA, EYA1, SIGLEC5, RAB9BP1, UPK3B, SAMD9, SSTR2, NEUROD4, KLRC4, KLHL20, VAV3,
PHB2, CREBZF, TBC1D19, COBL, ZNF549, KCNA1, AACS, LOC644450, MAGEA8, SLC25A42, LYN, MS4A5, H4C7, AGBL3, COL8A1, PATZ1, KLF6, FAM13C, ACOXL, CLDN11, DKFZP547G183, GP5, ZC3H7A, MFAP3L, CFAP46,
MMP27, LDHAL6B, KRTAP5-9, ZNF674, IK, CSNK1D, RAVER2, POLD2, KIAA0087, KCNJ2, PARG, AP4E1, H3C11, PMS2P1, TCEAL1, ZNF780B, AGGF1, POT1, SPI1, PRKD3, H3C8, BRCC3, NDUFAF5, ATXN7L1, MICALL1,
ZMIZ2, IRF8, VCX2, ACSF2, LTF, LINS1, NPHS2, MGAT4A, HLX, PRKG2, IKZF1, OCA2, CYSLTR2, FBXL18, AP3B1, PLCB3, DNAAF1, SIK3, CHRNA10, GPR85, FLAD1, INVS, KSR1, AP1S2, YY2,
PDE3B, RIPOR2, MYBPC3, MYH6, BMP2K, HEMK1, CPEB3, CLOCK, RIOK2, NPY6RP, MAU2, OR11A1, NECTIN2, OCLM, NOL6, NOP14-AS1, LRRC3, MSH4, TUBGCP5, VIPR2, UNC5C, MGC4859, ZNF675, PSMD9, WDR25,
PHF3, ROBO4, SZT2, TBX4, ARHGAP22, DAXX, APOOL, NIPAL2, ZNF471, B3GALT2, LGALS13, LOC1720, BTK, ITPA, ATP6V0E1, MOGAT2, DPP6, UPF3B, PTPN13, CXXC1, KERA, IRF3, SIX5, CD180, ZNF814,
P2RX2, HCRTR1, PRSS1, NXF3, RAPGEFL1, PFKL, ABCC9, APAF1, TCL1A, ALPL, CREM, MAGEB3, OR7A5, SLC2A4, CLEC2D, AKIRIN2-AS1, MRPL18, BRD8, UNC119B, PDE6C, SALL2, SLC22A14, S100G, GOLGA2P5, COL1A1,
TDP2, TNN, LPL, FBXO40, PACC1, OR3A2, PKD2L2, EPB41L5, COL2A1, ALDOC, KMT2D, QTRT1, FAM193A, CCDC69, SPART, CTAGE1, PTP4A3, LOC100499177, PLA2G1B, CTPS2, EEF1AKMT2, HIKESHI, ADIPOR2, MED28, POLM

Down-regulated or lower (300):
ADCY1, AFG2B, AIRE, AKT3, AMELY, AMHR2, ANXA2, AOC2, ARL4D, ARMH3, ASMT, ATG13, ATRN, BAG6, BCL2L1, BIRC5, BRD7P3, BTRC, BUD31, C10orf88, C1orf216, C3orf36, CAAP1, CABP1, CACNA1A,
CACNA1E, CACNA1I, CAMK2B, CCDC40, CD151, CD44, CDC37L1, CDH18, CDK5R1, CDK6, CDKL5, CEBPZ, CEP104, CEP83, CERS2, CETN1, CHST12, CLBA1, CLEC16A, COL3A1, COLQ, COX5B, CPN1, CROT, CRTC1,
CRYGC, CSPG5, CTC1, CUTC, CYB561, CYP2C19, CYP3A43, DBNDD1, DDA1, DERL2, DIAPH1, DLX2, DLX4, DMP1, DMTN, DNAH9, DNAJB12, DNAJC22, DOC2A, DTNB, DUSP9, DUX1, EDA, EDA2R, EEF1G,
EIF5A2, ENOPH1, ENPP4, EPOR, EYA2, FAM131A, FAM182A, FANCE, FAS, FBXL8, FBXW11, FCN3, FEN1, FGF18, FKBP4, FOXN1, FUBP3, FUZ, GAPDH, GCGR, GDF15, GFI1, GFOD3P, GGTLC2, GJB1,
GLA, GLO1, GLRA2, GNL3L, GON4L, GPR3, GPR75, GRM4, GTPBP3, GUCA1B, GYG2, HADH, HELLS, HERC2, HIF1AN, HLA-C, HMG20A, HPCA, HTT, HYAL4, HYDIN, IARS2, ICMT, IER3, IFNA17,
IGFBP2, IL2, IL3, IRF2, ISCA1, JPH2, KAT6A, KCNH6, KCNJ14, KCNQ1DN, KDM3B, KDM4D, KEL, KIAA0232, KIAA0408, KIF21B, KLHL18, KPNA1, KRT32, KRT8P12, KXD1, LBR, LIM2, LMX1B, LOC100287483,
LOC399904, LOC729799, LOC80054, LONRF3, LRIT1, LRRC8E, MAG, MAP3K10, MAP7D1, MAPK8, MAST1, MATN4, MCF2L-AS1, MICAL2, MIPEP, MLLT3, MMACHC, MRPL22, MRTO4, MT4, MXRA8, MYH15, NALF2, NCAPD3, NCBP3,
NDFIP1, NDUFAF4, NDUFB4, NDUFV2, NEMP1, NFAT5, NKX2-8, NPAP1, NTSR1, NUP160, NUP54, NUP85, OR12D2, OR2B6, OR52A1, OR7C2, OSBP, OTOF, OXT, PCDHB3, PCMT1, PCTP, PDE1B, PDE6B, PDLIM5,
PDX1, PEX10, PEX3, PHF20L1, PIDD1, PIGC, PIK3R3, PIK3R4, PLEKHB2, PLEKHH3, PLIN3, PLOD3, PLXNB1, PNMA2, PPP4R3B, PREPL, PRKRA, PRPS1L1, PSMA1, PSMD2, PSMD4, PSME1, RAB4A, RAB5IF, RAD23A,
RAP1A, RBMX, RHEB, RND1, RNF208, RNH1, RPIA, RPL27, RPL41, RPL6, RPP30, RPS10, RPS18, RPS29, RPS2P45, RPS4X, RPSA, SAR1A, SAXO6, SBSPON, SEC62, SEMA4A, SHANK1, SLC26A10P, SLC35F5,
SLC38A12, SLC38A7, SLC43A3, SLC45A2, SLC9A6, SLC9A7, SMAD1, SMC5, SMPD1, SNIP1, SPRY4, SRP9, STEEP1, STK11, SYNGR4, SYT5, TAGLN3, TAL1, TARS2, TBC1D22B, TBCE, TG, THOC5, TMBIM4, TNK1,
TOLLIP, TPTE, TRIM33, TRIM48, TRIM58, TRMO, TRO, TUBBP5, TXNDC9, UBB, UFL1, UGGT1, URI1, USP16, UXS1, VIM, VPS13B, VWA7, WDR77, YJU2B, YWHAZ, ZBTB25, ZHX3, ZNF117, ZNF165
